Gene set: SRC knockdown 96h HEPG2
Species: Homo sapiens
Database: Enrichr library L1000 Kinase and GPCR Perturbations
Set type: genes differentially expressed after knockdown, knockout, mutation or overexpression of the named gene
Resource: https://clue.io/

Up-regulated or higher (300):
CAPN10, BAZ2A, PACC1, TERT, FEM1B, TACR1, ADAM5, GPR50, PPAN, MAPK8IP1, KCNH1, FSHB, KLK14, PDE1B, INSL6, FKBP6, GRIN2A, DLGAP1, FKBPL, RGS6, PPP1R37, EFNA2, PCDHA3, DISC1, RARS2,
ZNF335, PARP11, OR7C1, ACVR1B, LTB4R2, S1PR2, ELP6, NOS1, JAK3, COL19A1, IGSF9B, CACNA1C, GH2, BMP8B, CSHL1, NAG18, ASCL3, GLRA1, KCNQ4, RLBP1, SIGLEC8, CPLANE2, SP3P, ZNF224, ADAMTS7,
DGCR8, ZFTRAF1, RCVRN, RNF122, CYP2U1, MTMR10, ESS2, SLC9A3, VENTXP1, PARD6B, POM121L2, SLC6A2, TEF, TBX1, GDPD2, KLHL35, NAB2, KIAA1661, SPAM1, CDX4, PCDHA6, LMTK2, ERN1, GPR132, OR3A2,
RBMXL2, MAGOH2P, MTOR, MTNR1A, GUCY2F, KIAA0509, OR1E1, ZNF613, B3GALT1, OR1F2P, FAM20B, GRIN1, DMC1, LRRN2, OR1A2, NOVA2, KCNH4, OTOF, GPX5, PRLH, GRID2, EHMT2, VPS50, MS4A5, RARB,
ZNF235, IKZF1, MUSK, GHR, ZNF14, KCNA10, IQSEC3, TAF6L, CASC3, PVT1, ATXN8OS, CCT8L2, PCDHGA11, CLSPN, DUSP21, CHRNB4, PLAAT2, DOK3, TIGAR, ADCYAP1R1, LOC220077, LOC100508797, SHOX, MYF5, NPY4R,
BRS3, LATS1, NKX2-5, PMS2P4, KMT2D, MAGIX, RPS6KA6, OPRD1, HCG4B, OR11A1, POMC, EDC3, RIC3, CEBPE, GCNT4, ZNF384, ABT1, HAUS5, LOC100093698, TRMT44, ZNF132, C3orf36, ZNF460, FBXW10B, ZNF589,
ELK4, PKD2L2, FRMPD4, TSPY1, FAM182B, VRTN, LPCAT3, GCM1, BCL2, ATP2B3, CRHR1, HIC1, PCDHGA9, WNT2B, RPL10, MIP, TEX13A, CLK3, RHO, BMP10, MTRF1L, MAU2, GMEB2, TLL2, ALX3,
GLI2, RBM48, PDE6A, RAD52, HOXA4, NFKB2, ADAM22, HES2, ADGRB2, CDK3, SYT5, ZNF225, ZSCAN2, CLCN1, OGT, LINC00474, KCNC1, RFX1, VPS45, KIF25-AS1, CRYBA4, SAA3P, PDIA2, MCM3AP, BTN2A3P,
ASCL2, SOX14, LINC02249, CXCL2, SYN2, PEX5, OR7E19P, DIAPH2-AS1, FFAR3, OR10J1, ZNF549, KIF25, OR2B6, SCRT1, SSTR4, CACNA1B, ADARB2, CHD5, LOC100130331, DOC2B, PRAMEF12, ASIC4, LOC400084, CRYBA2, GJA3,
AFF2, C14ORF56, NUP50, SLC19A4P, GID4, NDUFAF5, ORC4, URB1, KLF17P1, MAPK4, PDX1, OR2J2, SPIDR, GPR31, PMFBP1, CHD2, NLGN3, NR5A1, GALR2, PROP1, PURG, ZNF222, HCRTR1, LY6G6E, TEX15,
OR7A10, GABRA4, TRPC7, CHRNA4, IFNW1, NEUROD4, SSTR3, SMG7-AS1, P2RX6, TAS2R13, ZNF257, PRPH2, ONECUT1, HDGFL3, CEP41, FBXL14, NYX, ADRA1A, SNHG20, FGF18, PAFAH2, ZNF79, ATG4B, ZNF287, MLNR,
NTN3, GOLGA6A, NPY2R, FAM90A1, LIN7B, GNRHR, SCAND2P, SPACA1, ZNF214, ELAC1, MTHFR, TULP1, DPY19L1P1, PIDD1, LINC01558, AGAP2, SHH, FGF12, RAD51B, PDZD7, STX6, CALY, PCDHB8, GNAT1, PCDHA10

Down-regulated or lower (300):
APEX1 DUSP3 ZNF821 LRTM1 INSRR EEF2KMT CTNNA3 GNAO1 ADAM15 VPS13D PRKN TINF2 LOC157627 POU4F2 KRT8P12 ARMH3 MATN3 DAB1 EMC3 RPL37 CACFD1 DTNB MYCNOS USP24 KIR3DL1
COLQ MLH3 AKT1 TUBB1 CSTF3 CEBPB HTT XPO6 DPH5 ATP11A MPP3 IL17RC LRRC20 CWF19L1 RCC1L SNW1 PATZ1 EAPP OGG1 ARHGEF17 NUMB FAM186A ONECUT2 RBMS2 TMEM186
ENTPD7 UBN1 NKTR SPTAN1 ARF4 ACKR5 GUCA1B ITSN1 RPL3 RPS27 ICMT SEPTIN11 FOXN2 OCEL1 WAPL SS18L2 MOSPD3 C1orf50 RAB11FIP5 CYB5R3 JMJD7 PSME1 TEX261 TRAF2 DPM2
NPHP4 ANAPC13 CHST3 IGF2R RPL23AP53 FAM76A SAMD4A GPR107 TRPV1 TMEM109 SHBG NFIC B4GALNT1 PADI1 H4C13 TSPAN9 KNOP1 MAP4 SLC2A8 ITGB1 MAP1LC3C PRLR GFI1B LRRC8E ENTPD2
DNAJA4 WDR55 ACTG1 RPL32 SHLD2 HGSNAT DOK4 SIRT5 ADAMTS6 PRORP GNB1 SAR1A H2AC4 SPECC1L TBL2 LILRA3 EBF2 CABP5 ZCWPW1 NOX3 ANXA7 FSTL3 FTL WNT1 ASMT
CYB561D2 SNTA1 PPY2P PTMA PCMT1 FAM86C1P CCSER2 SGPL1 JPT2 DOLK NEK9 GDF5 PRDM16 GOLGA2 LINC01963 LIMD1 DNAJB2 RSU1 PHC3 GPR85 URM1 H2AC15 GET1 TNK1 DUSP12
TMCO1 FOXD2 GFER ALG3 ART1 HTR1D KDELR2 PPP1R26 UBE2D2 B4GALT2 H2BC3 MMS19 FRS3 PGAM1 NCBP1 KRT8 SLC38A12 TSC1 BTRC BICC1 PSMB5 TEX264 SNX6 KSR1 TCTN3
AFF1 WASHC3 KRT35 ABCD4 NEDD8 DIO3 LRP5L ST8SIA2 ADAMTSL4 NME1 PHLDB1 CFL1 GP6 FAM120A NKX6-1 ACTR1A GAL3ST1 SPATS2L SHANK2 TRPC1 NUDT18 INVS TSR3 GEMIN2 GTF2A1
RABGAP1 TUBG2 MGC12488 POP1 SLC66A3 ITGB5 KRT85 WWP2 SIGLEC5 ARL3 SEC61B NUP188 PMF1 TM9SF1 CEP170B TJP1 UPF3A EIF5A2 MIA2 SYN3 EXOSC7 NAGLU TADA3 C5orf15 ANXA2P3
PPP6R3 C11orf24 TRMO GOLGA1 ANTXR1 SLC39A9 PCBD1 BLTP3B PTGDR RXYLT1 HABP4 ETNK2 C11orf68 CMC2 C3orf18 NUBP2 AP4S1 TOP3A RAB1B DCAF17 NKIRAS2 PSMD9 TM9SF2 RPS12 OXA1L
RGR ATMIN POU3F4 BRF1 LOC100131532 PTGER3 CDK5RAP2 IFT25 AP1B1 MICU1 KIAA0586 COL1A1 DDX31 MMP11 SHPK TBC1D13 HS3ST3B1 WWC2 ZSCAN5A LILRA1 EEF1A1 TYRO3 ASAH1 DIAPH1 FN1
GABRR2 DNAJB12 PTPA THTPA RPS29 BMP1 HYAL2 XYLB DAD1 TPGS2 EFNA5 DOLPP1 OR12D2 MT4 ASCC1 NIN VAV2 KMT2A SEC23A STOM NACA2 PIN1P1 SELP FNDC4 HACL2
